Organism: Homo sapiens
Source: Enrichr library LINCS L1000 Chem Pert
Set type: genes differentially expressed after treatment with a drug or compound
Resource: https://clue.io/

Up-regulated or higher (62):
GABRP, COL3A1, SLC3A2, DDIT4, ALDH3A2, CHGB, PYCR1, SHMT2, TRIB3, NEBL, NELL2, IFITM3, EPB41L3, IRS2, NUPR1, MME, PLAAT3, XIST, PSAT1, TFF3, NID1, RPS6KA2, NARS1, PHGDH, AARS1,
GRIA2, PRKACB, EFEMP1, SCG5, SLC7A11, ASNS, KLF9, EIF4EBP1, ACTG2, GREM1, OSBPL1A, MTHFD2, LIMCH1, CLC, SLC1A3, COL6A3, CDC42EP3, CHAC1, BEX1, CBS, EMX2, MAGI2, SFTPB, CXCL13, PMAIP1,
STC2, AZU1, ANK3, MAOA, ARHGEF2, POSTN, TRIP6, CDC42BPA, PCK2, CCL4, CARS1, XPOT

Down-regulated or lower (52):
- F11R (F11 receptor)
- SOX4 (SRY-box transcription factor 4)
- HMGCS1 (3-hydroxy-3-methylglutaryl-CoA synthase 1)
- LGALS3 (galectin 3)
- BNIP3 (BCL2 interacting protein 3)
- FDFT1 (farnesyl-diphosphate farnesyltransferase 1)
- APOA2 (apolipoprotein A2)
- UPK1B (uroplakin 1B)
- SPRR1B (small proline rich protein 1B)
- SLC16A3 (solute carrier family 16 member 3)
- ADA (adenosine deaminase)
- AREG (amphiregulin)
- HBB (hemoglobin subunit beta)
- EZR (ezrin)
- GPX3 (glutathione peroxidase 3)
- PRPF4 (pre-mRNA splicing tri-snRNP complex factor PRPF4)
- SCD (stearoyl-CoA desaturase)
- LEF1 (lymphoid enhancer binding factor 1)
- CXCL14 (C-X-C motif chemokine ligand 14)
- H1-2 (H1.2 linker histone, cluster member)
- HMGCR (3-hydroxy-3-methylglutaryl-CoA reductase)
- CSGALNACT1 (chondroitin sulfate N-acetylgalactosaminyltransferase 1)
- PERP (p53 apoptosis effector related to PMP22)
- MSMO1 (methylsterol monooxygenase 1)
- CLDN1 (claudin 1)
- NDRG1 (N-myc downstream regulated 1)
- IDI1 (isopentenyl-diphosphate delta isomerase 1)
- HLA-DQA1 (major histocompatibility complex, class II, DQ alpha 1)
- LOC100505650
- ASRGL1 (asparaginase and isoaspartyl peptidase 1)
- DBI (diazepam binding inhibitor, acyl-CoA binding protein)
- S100A7 (S100 calcium binding protein A7)
- ACAT2 (acetyl-CoA acetyltransferase 2)
- PLA2G2A (phospholipase A2 group IIA)
- CXCL8 (C-X-C motif chemokine ligand 8)
- QPCT (glutaminyl-peptide cyclotransferase)
- PGK1 (phosphoglycerate kinase 1)
- FOLR1 (folate receptor alpha)
- SPRR1A (small proline rich protein 1A)
- AHSG (alpha 2-HS glycoprotein)
- SPAG4 (sperm associated antigen 4)
- LAPTM4B (lysosomal protein transmembrane 4 beta)
- RELN (reelin)
- TUBB2A (tubulin beta 2A class IIa)
- PI3 (peptidase inhibitor 3)
- IGFBP3 (insulin like growth factor binding protein 3)
- ALDOA (aldolase, fructose-bisphosphate A)
- ATP6V1G1 (ATPase H+ transporting V1 subunit G1)
- DHCR7 (7-dehydrocholesterol reductase)
- INSIG1 (insulin induced gene 1)
- P4HA2 (prolyl 4-hydroxylase subunit alpha 2)
- STAP2 (signal transducing adaptor family member 2)

Gene list: LJP005 HA1E 24H-PLX-4720-10
